BRD-A20697603_T8902_HT29_6.0_h_10.0_um
Homo sapiens, Harmonizome dataset LINCS L1000 CMAP Signatures of Differentially Expressed Genes for Small Molecules

Set type: small molecule perturbation
Association: gene-small molecule associations by differential expression of gene following small molecule perturbation
Measurement: gene expression by L1000 assay

Increased expression (59):
HSPH1, WIF1, CHORDC1, ME1, INSIG1, MT1M, IDI1, FKBP14, SLC39A14, GLRX, UGDH, FADS1, DNAJB1, SERP1, KCTD5, CLU, SCGB2A1, 1060P11.3, WIPI1, HSPA5, MICB, GPM6B, HSP90B1, FTH1, MSMO1,
MAP1LC3B, SDF2L1, HERPUD1, CSRP2, NSDHL, HSPA13, SQSTM1, HMGCR, CXCL14, HMGCS1, JMJD6, PMAIP1, DDIT3, HMOX1, CTH, DNAJB9, NUCB2, HSPA6, PLPP3, BAG3, IER5, PLIN2, DDIT4, FKBP11, TCEAL9,
CYP51A1, MLF1, HSPA1A, FAM107A, SQLE, CKB, IFRD1, FOSL1, MT1F

Decreased expression (21):
TIMM9, GZMA, NRN1, CCL4, SERPINB5, GOLGA8A, FXYD5, AREG, KRT7, FBP1, GATA2, BMP4, PTGS2, ACTA2, RXYLT1, IL1RN, GBP1, TM4SF4, PBX1, TGFB1, S100A9
